# EXO5

Organism: Homo sapiens
Source: CM4AI KOLF21J CRISPRi Gene Perturbation Atlas, Harmonizome

Up-regulated genes (210):
ADAD1, ADGRG6, AGT, AMOT, ANKRD1, ANKRD62, ANXA13, APOBEC3H, ARHGAP36, ATOH1, ATP13A5, ATP23, B3GALT2, BBLN, BIN2, BNC1, C13orf46, C16orf78, C1orf146, C1QTNF9B, C6orf58, C9orf57, CAMLG, CAPN14, CAPN9,
CCDC47, CCDC9B, CCN5, CCNA1, CCR4, CD300LG, CDC20B, CDX1, CEP290, CEP295NL, CES4A, CFP, CHAT, CHI3L2, CHMP2B, CIBAR2, CLEC12B, COA4, COL15A1, CORO6, CPEB4, CPHXL2, CPSF4L, CRACDL, CRX,
CYP3A5, CYSLTR1, DDN, DES, DIPK1C, DKK4, DLX4, DMP1, DNMT3L, DPEP2, DRC1, DRC7, DVL2, EIF4G1, ERVV-1, FAM135B, FAM168A, FAM53C, FATE1, FBXO38, FMOD, FOXE3, FRMPD1, G2E3, GDNF,
GGT5, GJB5, GOLGA6A, GPR17, GPR37L1, GTF2F1, H2AC20, H2BC3, H2BK1, H3C3, HBG2, HK1, HNF1A, HPCAL4, HPR, IAH1, IFIT1B, IGIP, IHH, IL2RA, INSL6, IRF5, ITGB3, IZUMO4, KCNA4,
KCNK3, KDM2B, KIAA1755, KLB, KLF2, KLHL1, KLHL6, KLLN, KNG1, LDAF1, LGALS4, LTK, LY6H, LYVE1, MCCC1, MED1, MEIG1, MISO1, MITF, MKRN3, MLN, MPL, MPP4, MROH2B, MYF6,
MYMX, MYOT, NMUR2, NOTUM, NPHS2, NPIPA3, NR4A3, NRROS, NT5DC3, NUDT18, NXF2B, OPN5, OR14A16, OR4D9, OR52N5, OR6J1, OTUD6A, PCDH8, PCDHA2, PCDHGA4, PCDHGB4, PITX1, PLA2G4D, PNLDC1, PNLIPRP3,
PRAM1, PRELP, PRRT1B, PRSS22, PSG3, PSG7, PTER, RBBP8NL, RLN3, RPS7, RS1, RSU1, RTL5, RTN4RL2, SBSN, SEC61B, SELE, SF3B4, SH3TC1, SIRPD, SLC17A6, SLC28A1, SLC4A2, SMIM39, SOSTDC1,
SOWAHB, SPDYE2B, SPHK1, SPIN2B, SPNS3, SPRR1B, SRARP, SRGN, SSX3, STARD6, STC2, SULT2A1, SUPT20HL1, SYCP2, SYT15, TCIM, TCN1, TCP11, TCP11X2, TENM1, TEX52, THBD, TIMD4, TLR7, TNFSF15,
TNFSF8, TSPAN19, TTC29, TXNDC8, UROC1, USH1G, VNN2, WFDC5, ZNF510, ZNF514
